Organism: Homo sapiens
Source: Harmonizome dataset LINCS L1000 CMAP CRISPR Knockout Consensus Signatures
Set type: gene perturbation
Association: gene-gene associations by differential expression of gene A following perturbation of gene B
Measurement: gene expression by L1000 assay

Increased expression (250):
FIS1, CYP4B1, MSMB, ADO, ASPN, NPY1R, ADIRF, MDK, GNAS, ADH1B, PDGFRL, EIF5A, TFPI2, TNFSF10, SEMA3C, ESR1, ELK3, JCHAIN, KRT19, GPNMB, TMEM255A, BHLHE41, COPS7A, EGFL6, GPX1,
SCGB1A1, SFRP4, PTN, OGN, CP, SPARC, LRRC17, SPRED2, FRZB, IFIT1, TCF4, ZNHIT1, THBS1, KRT18, IFI44L, CYP1B1, CTSK, TBC1D9, GPRC5A, HLA-DQA1, XIC, SERPINF1, UCHL1, EIF2S3, TAGLN2,
ISG15, HOXB2, CEP15, ECM2, IFI16, ARHGAP29, MMP1, LY6E, EGR2, LITAF, ATP5MF, COX7B, MX1, EMP1, MNAT1, COL10A1, SOX11, AREG, FXYD3, LINC00623, COL14A1, POP7, WFDC2, CHN1, LHFPL6,
ALB, RGS5, LIMCH1, SEMA5A, KRT13, TEX10, MAGED2, CD9, HNMT, ARPC1A, ISG20, SSPN, AZGP1, CASP2, SNRPG, DAXX, EDNRA, TMEM14B, ADH1C, STK17A, POLR2J2, CCR2, FXYD6, C4BPA, SSR4,
FABP4, RSAD2, BLNK, IFI6, GSPT2, GALNT6, WDR45, LPAR1, TSPAN13, MUC16, SH2B3, PLAT, NUAK1, DEPP1, EOLA2, GPR137B, NRBF2, PALLD, RNASE1, PNMA8A, MMP13, PCDH17, ELOVL2, GSN, C1orf54,
PRNP, ADIPOQ, FGFR2, HCRT, SDC1, ACP5, LPXN, AP2M1, CPB2, OMD, SNX13, RPA3, TIGAR, CSGALNACT2, DCLK1, CHGB, SLC20A1, TM4SF1, LYPD1, TIMM17B, CHMP5, IGF1, C3, HSBP1, UBE2G2,
OAS2, SEMA6A, COX7A2, MLF2, GTF3A, TSPAN1, DUSP5, ISLR, EOLA1, SERPINA5, PRRX1, MAFB, HMGN1, IFNGR1, CNN3, SCUBE2, GNG11, KMO, UQCRQ, TMEM243, PAK1IP1, CSRP2, FGF13, CAPG, BEX4,
POLR2J, PDGFC, RAMP1, LY96, VAMP8, ARPC4, ITM2C, RBM3, IFI27, SLC25A46, CCN2, SLC30A1, ARG2, TRIB2, MIR22HG, SERPINA3, HPRT1, RIN2, UFM1, PFDN5, MARCHF2, NLGN4X, SIX1, SNAP25, IL7R,
BUD31, UCP2, HAT1, BBIP1, ARNT2, LRRC15, CRABP2, RGCC, TIMM8B, ANXA5, TFAP2A, ANXA2, NUTF2, DMAC2L, MAP4K3, SNHG32, SH3BGRL, ADGRG2, ORC1, PHLDA1, ENSA, CYB5A, ATP6V1G1, MFAP5, LST1,
PTK2, SPON2, NRN1, CFH, IFI44, CAPZA2, CLIC5, HINT1, BTG3, APLP2, LDLRAD4, TNS1, LOXL2, MME, LBH, IRF8, ELN, SLC39A6, HOXA5, GADD45A, ZCCHC24, PFDN4, LUM, IDO1, PLAU

Decreased expression (249):
HS2ST1, CHAC1, CA12, HSPB1, LCN2, S100A9, MAP7, RAD23B, ELANE, S100A12, S100A8, CSRP3, KRT1, IMPA2, RHOB, DNAJA3, CHPT1, CLEC2B, NDRG1, WFDC1, SERPINE2, COL1A2, RPS4Y1, TPD52L1, CHI3L1,
ITM2A, PRSS21, TUBA4A, AGT, NRCAM, CTSG, SERPINB5, KLK10, MMP12, VNN1, ABAT, CXCL1, PPL, PITX3, HMGCS1, CAMK2N1, PCP4, ANKRD27, ALDH3A2, CXCL3, CDA, GJA1, SPRR2B, NPR3, NSMF,
FGFR1, MID1IP1, CERS6, HSDL2, DLK1, GSTM3, PLBD1, PRG2, HSPA2, CHST2, S100A7, SLC39A14, MYB, DSG1, ADM, GATA6, DKK1, TYRP1, GPR37, P3H2, PRTN3, MSRB1, CHKB, FZD5, RHOBTB3,
SLC12A8, SRRM2, PDZK1IP1, RXRA, GUCY2C, ADGRA3, STXBP2, KRT16, PI3, GPR88, DMD, RAPSN, CEP70, BSG, ERAP2, EHBP1, AHCYL1, PROM1, CNR1, ARG1, SLC27A2, H1-0, PER1, AOC1, PLOD2,
LMNB1, TPP1, ABCC1, KIF1B, KANK1, TOB2, GALC, LORICRIN, MLEC, AKAP8, MYRF, BCL11B, ADCY9, PAX6, MKNK2, QPRT, JUP, CRCT1, AZU1, CDC42BPB, EREG, CALML3, CD69, ATP1A1, STK38,
CLIC3, SERPINB2, MSL2, CEACAM1, LMO3, PLSCR4, METRN, FERMT1, G6PD, VIL1, PTCH1, TRH, NPTX1, ATP8A1, FCN1, SATB2, PVR, TGFBR3, ERAL1, CEACAM8, ANP32E, CITED2, MYL1, ETFB, PIEZO1,
BMP4, CCKBR, SLPI, PPP1R13L, ALOX5AP, CREB3L2, POF1B, MAGEA3, PYGB, UNC13B, NECTIN3, HIRA, DDR2, SERPINB4, MEN1, KBTBD11, KLK8, AGAP1, KLK11, EEIG1, TRAPPC3, PRUNE2, IL33R, EGR1, ZNF91,
SOX9, NSG1, USP48, PIK3CB, PRKACA, SRD5A1, ARID4A, HDC, MAP3K5, PITX1, CALB1, NQO1, B4GALT5, AHNAK2, PSMD4, CARHSP1, PPT1, LGR4, FLNA, PKP1, DLGAP4, CDH17, PACSIN2, S100P, GPX2,
SVIL, HBD, KCNJ15, DYNC1H1, DDX6, LAPTM4B, KHSRP, SNHG14, DSP, JUNB, TCN1, TLE4, PRPH, ABCC3, GALNT10, WWC3, MRC2, NPY, ADARB1, KLF9, WAC, DSG3, TAF15, CAPN15, DMXL2,
AUTS2, AKR1B10, RAB25, AFF1, ACADM, HSPG2, SSBP3, COLEC12, ARHGEF28, NISCH, AKR1C3, ACO2, TECR, PGLYRP1, KLF7, CAMP, LY75, KLK6, MTUS1, MYO6, PSAT1, HAS2, CRISP3, MFHAS1

Gene set: CD27
CD27 molecule. The protein encoded by this gene is a member of the TNF-receptor superfamily. This receptor is required for generation and long-term maintenance of T cell immunity. It binds to ligand CD70, and plays a key role in regulating B-cell activation and immunoglobulin synthesis. This receptor transduces signals that lead to the activation of NF-kappaB and MAPK8/JNK. Adaptor proteins TRAF2 and TRAF5 have been shown to mediate the signaling process of this receptor. CD27-binding protein (SIVA), a proapoptotic protein, can bind to this receptor and is thought to play an important role in the apoptosis induced by this receptor. [provided by RefSeq, Jul 2008] (NCBI Entrez Gene Database, 939)
Link: https://ncbi.nlm.nih.gov/gene/939
